Increased drug resistance in K-562, OTA-5781 100.0 nM
Homo sapiens, BioGRID ORCS

Phenotypic readout: cell proliferation

Cells: K-562 (Chronic Myeloid Leukemia Cell Line)
Setup: Drug Exposure, 34 Days, OTA-5781 100.0 nM
Phenotype: response to chemicals
Library: Human Activity-optimized genome-wide library (CRISPRn, knockout, Cas9)
Format: Pool, positive selection
Genes scored: 18318
Analysis: Log2 Fold Change (L2FC)
Hit criterion: Score.1 (CRISPR Score (CS)) > 4.0
Study: Tsvetkov P (2019), PMID 31133756

Hits (1):
- FDX1 (ferredoxin 1): CRISPR Score (CS) 4.86
